CEP55
Homo sapiens, Harmonizome dataset LINCS L1000 CMAP CRISPR Knockout Consensus Signatures

centrosomal protein 55kDa.  (NCBI Entrez Gene Database, 55165)

Link: https://ncbi.nlm.nih.gov/gene/55165
Set type: gene perturbation
Association: gene-gene associations by differential expression of gene A following perturbation of gene B
Measurement: gene expression by L1000 assay

Increased expression (248):
RPS4Y1, ADO, EIF1AY, KDM5D, CXCL13, TGM2, GSTA4, CD2, HOPX, RAD23B, EGR2, PRKCB, GSTT1, ATP6V1D, GZMK, MAGEA3, AGR2, HS2ST1, CCNA2, CSRP3, CPVL, NELL2, MMP12, PRDX2, SORD,
ALDH1A2, GZMA, SERPINF1, SFTPA2, TMEM158, CCL4, HLA-DPA1, IL27RA, NUCKS1, CH25H, C7, IL2RB, CHRDL1, PTGIS, XPO7, NUSAP1, KIF20A, HMGB3, SLAMF7, COG7, CHKB, CKAP2, COL4A6, DDX3Y, HPGD,
PRF1, ANXA6, ZNF266, RNF167, BIRC5, ESD, TNC, TBL1X, RACGAP1, POLE2, ARPP19, AKAP7, PGC, PLN, DLGAP5, RDH11, RHOA, IGFBP2, SFTPB, CCR5, CD200, GZMB, PRKAG1, CAPZB, TMX1,
SFTPC, SRSF1, CCND2, ATXN1, SLC47A1, B3GNT1, CHST2, CTSH, PTGER3, NBL1, CETN2, PAGE4, RBM3, CCR2, ACP3, ALDH3A2, CD8A, RPS5, NCAPD3, ELP1, SUCLG2, SLIT2, TXNDC9, PCP4, FKBP10,
NDN, LAIR2, DDHD2, ENO2, MAGEA12, COQ2, GANAB, DPYD, SLC4A1, SPON1, SIRT3, IRF4, TRAPPC3, GNA11, ITGAE, VBP1, PIP5K1B, PHB2, GREB1, FAM30A, SEPHS1, LAGE3, CXCL9, PDIA3, FERMT1,
PRMT1, TSPAN6, OTULINL, BMI1, GPR171, DPYSL3, HMGN4, COPS4, MIS12, CST3, IGF1, MS4A6A, DEFA6, TATDN2, BRCA1, TRMT5, CPOX, IRF8, ZNF274, HNMT, ATP8A1, SUB1, ASH2L, LPCAT1, HS3ST1,
TSPAN4, POSTN, FBXW2, MGAT2, SLC25A11, MSMO1, ABCB6, KANK2, JADE2, CD320, METTL9, MDFIC, CCL18, GNG10, CADPS2, PSIP1, GLO1, NHS, AURKA, ARPC5, CARHSP1, NDNF, BCAS3, IL13RA2, EZH2,
BCHE, HERPUD1, RAB20, LBR, FLNA, GDE1, MYO5C, CKS2, HMBS, SPARC, SEMA4D, NIPSNAP2, RGS1, SKIC8, RNF130, MAD2L1, ZNF443, ENTPD1, ID4, CCL19, PSMD10, UBL3, XCL1, TM7SF2, CES1,
CRTAP, ZNF410, KIF18B, NR2F1, SLC25A15, ENOSF1, PNMA1, STON1, THYN1, TOP2A, VCAN, EPHB2, TRIB2, ANKRD49, SUV39H1, ASF1A, SVIL, ACTR6, USP48, PTTG1, HSD17B6, P2RY14, ELP5, UNC13B, ADGRL3,
AMD1, PRKCA, ECI2, SCNN1A, PDE4D, SLC27A5, MOXD1, ANGEL2, AKT3, MRTFB, COPS7A, RETREG3, DEFA5, CDC42, SLC37A4, PTCH1, GCLC, NPC2, MXRA7, SPOCK2, GDI2, SFTPD, COL4A5

Decreased expression (250):
HSPB1, XIC, SCGB2A1, HSPA1A, S100A8, SCGB1D2, ADM, SCGB2A2, IFIT1, SPRED2, ANXA1, MAP7, TFPI2, RND3, ISG15, SLC38A1, MGLL, IFI27, MX1, SERPINB2, CSRP2, PPP1R3C, CXCL8, MT1X, SLPI,
S100A9, PELI1, ATF3, PLK2, PLIN2, CRISP3, PERP, CRYAB, ARHGAP29, IFI6, CDKN1A, CRABP2, EIF5A, SGCE, KRT14, AQP3, GPRC5A, APOD, TM4SF1, SGK1, PEG10, ECM1, KRT23, HMOX1, F2RL1,
ADD3, PFKFB3, EIF6, CFB, DDX21, SSBP2, AZGP1, PITX3, RFTN1, HSPA6, AGTR1, SWAP70, ARNT2, BEX4, FTH1, H1-2, IFIT3, CHAC1, FNDC3B, HK2, ABLIM1, SERPINA5, SUPV3L1, NT5E, VTCN1,
RTN4, LCN2, TRIM29, KLF6, CLU, TMBIM1, OLFML2A, IER5, ACKR3, SNAP25, CLTB, OPHN1, RELB, TNIP1, GRB7, CA12, DOCK9, HERC6, CA2, SNAI2, BIRC3, IPO13, ISG20, RRAD, STC2,
FABP4, SOD2, MT1H, AKAP12, PRG2, MT1M, ZNF395, L1CAM, MT1HL1, CCN2, G0S2, BMP2, FOXD1, MT1G, NTRK2, ZNF423, H2BC5, TIPARP, DNAJC2, IL1R1, INA, UCP2, PLAAT3, FABP5, TUBA4A,
IFI44, TUFT1, ALDH7A1, ITPRID2, PDGFD, ANGPT2, UBE2L6, BHLHE41, MVP, KLF9, MYOF, S100P, PIP, CPB1, GBE1, RTN2, DNAJC6, OAS3, MYO6, ADIRF, SERPINB5, CRIP1, ZYX, HSPB8, UBA1,
QPRT, BBX, TCP1, KLK5, RHOBTB3, FN1, PTPRK, PARP12, MYO1B, RAPGEF5, RIPK2, SLC12A2, IGF1R, HMGA1, PCK1, PXDC1, ATP1A2, IFIH1, MT1E, SQSTM1, CSTA, AREG, EMP1, PLA2G4C, SIK1,
BAMBI, CEBPB, ASS1, MAP1LC3B, PPP1R15A, PSMB8, MAP7D1, WDR7, S100A7, ARHGEF2, HDAC9, STS, UGT2B28, PLPPR4, ASAP2, CTNND1, ANKRD11, BCL3, GATM, MTUS1, SLC43A3, SYBU, VNN1, CD74, JUP,
PYGL, PLXND1, CCL20, NUDT9, TP53I3, RSAD2, ATP2B2, MBD2, GPX4, AHNAK, MT1F, LOX, TSPO, MCM2, DCLK1, CXCL5, SLC75A1, KRT5, BID, KRAS, ZIC1, EMX2, HSD17B2, GABRP, PLEKHM1,
MT2A, C3, SCD5, LRRC17, ANGPTL4, KANK1, TIMP2, TP53BP2, MAP4K4, PFDN2, IGF2R, CYBA, RGS16, NAMPT, CNN3, GRAMD2B, FSCN1, RIGI, BLNK, TBC1D9, EEF1A2, IFIT5, STXBP2, HOXD1, CYB5R2
